# DSEL

Organism: Homo sapiens
Source: Harmonizome dataset LINCS L1000 CMAP CRISPR Knockout Consensus Signatures
Set type: gene perturbation
Association: gene-gene associations by differential expression of gene A following perturbation of gene B
Measurement: gene expression by L1000 assay

dermatan sulfate epimerase-like.  (NCBI Entrez Gene Database, 92126)

Increased expression (249):
RPS4Y1, CSTA, S100A9, S100A8, EIF1AY, KDM5D, TMEM158, LYZ, SERPINF1, MYBL1, FAIM, SRC, LSM5, HMGB2, TMEM14B, TPSAB1, CST3, NUSAP1, RPA3, MYBPC1, ZBTB18, TTN, MAD2L1, LTF, S100A2,
CDC20, COMMD8, P3H2, TIMM22, CCL19, ACTN2, CHI3L1, PAN2, PDZK1, CXCL9, GNG10, AKR7A2, PRC1, NPY1R, AKAP7, EFHD2, TYROBP, CKM, KRT13, IL1RN, GABRP, CD48, GLB1L2, SPA17, RARRES1,
LGALS13, RACGAP1, CITED2, FABP7, MMP9, HS3ST1, RSL24D1, APLP2, DCK, TXNDC9, HMGCS1, SPON2, MYL1, SDHAF3, LPAR6, RPS5, ITGB3BP, GZMA, KIF20A, NCAPD3, NRGN, DDX3Y, RPL36, MYL2, CCNB2,
PTTG1, SERPINB3, KRT5, RNPS1, GTPBP8, CNN3, CEP70, PLK1, APOBEC3G, PPP1R3C, SAC3D1, FASN, MYBPC2, ACTA1, TPRKB, RBM3, CD8A, PAGE4, APOBEC3B, DPM3, MRPL11, LY86, TNC, EMP3, CCL5,
SUV39H1, COPS7A, TFPI, S100A4, ITGAE, APOC2, EPS8, CD2, SNX10, NEK2, NKG7, PDLIM5, ZBTB20, MB, BTBD2, POLE3, MGP, TMEM38B, PFDN5, NDRG2, RANBP1, LRIF1, ANXA2, GZMK, TBL1XR1,
IMPA2, MYL11, PERP, LY6D, TRAPPC2L, PSMA2, CTSG, LRP8, CNPY3, ZDHHC4, PCLAF, SPARCL1, ATP8B4, BIRC5, SIGLEC15, CLU, CAMK1, MYH2, HPGD, RAP2B, HNMT, BAD, LST1, FHL1, KRT19,
PLPPR1, EML3, LRRC40, HLA-F-AS1, GLUL, CCR2, OLFM1, KRT15, RNASE6, CD1C, H2AZ2, CHAC1, TACSTD2, ASPH, ARMC8, XCL1, PTN, LYN, NAV3, VAV3, CST6, TLR4, C1orf174, MSMO1, RPS17,
BHMT, SFN, MEA1, GNA11, NUDT1, LGALS2, KRT6B, CDKN3, ABHD17A, IDO1, IL7R, GNG11, YBX3, CCDC85B, PSPH, SNRPD2, TNNC2, FCER1A, HLA-DOB, LGALS1, SPRR3, POLE2, NIBAN1, EPHA4, LACTB2,
SNRPE, PRDX4, GOLT1B, BSG, BTF3P11, H2AC8, FADS1, IGSF6, RLN1, ATP5MF, ATP2A1, KRT10, ATF1, RNASE2, TMEM267, LMNB2, ALG6, THAP12, SERPINB2, NIPSNAP2, MRPL12, GRWD1, SPRR1B, PPP1R1A, PFN2,
DCXR, MARCHF1, APOD, COPS4, PLA2G7, CASP1, SLN, USP32P2, CD36, CRYBG1, NPC2, CEP55, MDFIC, FEN1, LSM3, FAM216A, MMP7, CFD, FGL2, POLB, NME1, IKBKE, PYGM, KANSL2

Decreased expression (250):
SSBP2, XIC, IFI27, MX1, MYH10, STAT3, ISG15, IFIT1, TUBB2B, CXCL2, MVP, LGALS3BP, MSLN, CEACAM6, IFI44L, AUTS2, IRF7, GAB2, TSPAN8, SERINC5, RNF167, FOXO1, DPYSL3, CLIC5, NEBL,
F2RL1, SCG5, QPRT, AREG, HSPA1A, WIPI1, DIPK1A, IFITM1, COL9A3, INHBA, GPRC5A, SCNN1A, FBXO11, IFIH1, IFI16, GNAS, LAMC2, HSPA2, EIF5, OAS1, AOC1, CDH17, DACH1, IFI44, OAS3,
RFTN1, EGFL6, SP110, COL11A1, GPM6B, ISG20, CADM1, CPT1A, MTUS1, KLF5, LARP1, SLC7A7, SFRP4, SLIT2, SEMA3C, LAMB1, TPD52, CCNB1, ABCG1, RPS6KA2, IL6ST, MAT2A, MYO1D, SLC18A1, L1CAM,
CEACAM5, CFB, FUT8, PDZD2, KLF6, MFAP5, LAMP3, CHST15, IFI6, S100P, RIGI, SV2C, CYP4B1, ADAR, MAGED2, SLPI, TRAF5, RRBP1, BEX4, ID3, PXDN, ATP1A1, ALCAM, MMD, OGDHL,
PER1, CDKN1A, SOBP, EFNA1, OAS2, EDN1, THBS2, SLC39A8, MCL1, PELI1, IGF2BP3, ABAT, KLF9, MECOM, HERC6, LEF1, FLRT3, ANXA3, ACKR3, SFTPB, KLF4, MGLL, CXCL3, BTG2, RGCC,
LRRFIP1, POLDIP2, GATA6, LAMA3, CDIPT, CARMIL1, BCL3, EPYC, DCN, DNAJB2, DNAJC6, RETREG1, NSG1, GPR137B, SORL1, COL14A1, CH25H, MAF, MEN1, SPOCK2, SP100, DKK3, CYFIP2, SLC12A2, SGCE,
SRPX, HECA, NRCAM, PCSK1N, EGR2, FABP1, CCN2, GREM1, RAB11FIP1, HERC5, ETS2, NEDD9, RSAD2, LAPTM5, HSP90B1, SMAD3, EIF5A, EPCAM, OPTN, PPP2R2B, SYNPO, LRRC32, FEZ1, KLF7, RUNX1,
TNFRSF10B, ECM1, SHB, KIF13B, MACIR, DNAJA1, PAPSS2, BGN, SST, BAX, CERS6, RBMS1, BCAR3, GOLIM4, HEPH, GALNT7, KLK10, SIK1, WDR7, ADD3, CYP27B1, DUSP4, SLC67A1, CLDN3, SPARC,
PFKFB3, POF1B, BMP2, IL1R1, ATP9A, TLE4, PTCH1, CHST11, ST6GALNAC5, TCIM, SEMA3B, USP9X, SDHA, MBNL2, PBX3, SARAF, ABLIM1, IVNS1ABP, TNS1, HSPH1, ITPRID2, DYNC1H1, SOX4, TUBA4A, TNIP1,
IFIT3, MAN1C1, HEY1, MRC2, MN1, ZNF281, PNMA2, RBM34, CX3CL1, SLC39A14, AKAP12, BCAS1, SCGB2A1, HBEGF, COMP, PLCL1, MYRF, ZFAND5, PEG10, OSBPL2, NFKBIA, NUCLEOLIN, GSTP1, TNFAIP3, ZMAT3

Link: https://ncbi.nlm.nih.gov/gene/92126
